# CPC020 PC3 24H-BRD-K41431262-10.0

Organism: Homo sapiens
Source: Enrichr library LINCS L1000 Chem Pert
Set type: genes differentially expressed after treatment with a drug or compound
Resource: https://clue.io/

Up-regulated or higher (10):
- ACTL7A (actin like 7A)
- CYP1A2 (cytochrome P450 family 1 subfamily A member 2)
- GNL3L (G protein nucleolar 3 like)
- INO80B (INO80 complex subunit B)
- NRG1 (neuregulin 1)
- NUBP2 (NUBP iron-sulfur cluster assembly factor 2, cytosolic)
- OSBPL7 (oxysterol binding protein like 7)
- PMS2P5 (PMS1 homolog 2, mismatch repair system component pseudogene 5)
- RABEPK (Rab9 effector protein with kelch motifs)
- ZNF91 (zinc finger protein 91)

Down-regulated or lower (11):
- ACSBG1 (acyl-CoA synthetase bubblegum family member 1)
- ADSS2 (adenylosuccinate synthase 2)
- DLEC1 (DLEC1 cilia and flagella associated protein)
- EDEM1 (ER degradation enhancing alpha-mannosidase like protein 1)
- CASP2 (caspase 2)
- METRN (meteorin, glial cell differentiation regulator)
- TMEM109 (transmembrane protein 109)
- CCHCR1 (coiled-coil alpha-helical rod protein 1)
- CSTF1 (cleavage stimulation factor subunit 1)
- LSR (lipolysis stimulated lipoprotein receptor)
- CACNB1 (calcium voltage-gated channel auxiliary subunit beta 1)
